Organism: Homo sapiens
Source: Enrichr library LINCS L1000 Chem Pert Consensus Sigs
Set type: genes differentially expressed after treatment with a drug or compound
Resource: https://maayanlab.cloud/sigcom-lincs/#/Download

Up-regulated or higher (245):
ACBD3, ADNP, AGO2, AIM2, AKAP12, AKIRIN1, AKR1B10, AKR1C1, AKR1C2, AKR1C3, ALDH1A1, ALDH3A1, ARHGEF2, ARPC5L, ASNS, ATF1, ATF5, ATP2B1, AXIN1, BAG3, BAG5, BAZ1A, BCL10, BCL7B, BRD2,
BYSL, CASP3, CBR3, CCDC59, CDC25A, CDCA4, CDK17, CDK7, CDKN1A, CDKN2AIP, CDV3, CEBPG, CHAC1, CHD1, CHIC2, CKS2, CNOT4, COQ10B, CRK, CRLF3, CSNK1A1, CSNK1E, CSTA, CXCL1, CXCL6,
CXCL8, DCLRE1C, DCP1A, DCUN1D1, DDIT3, DDIT4, DDX10, DDX21, DEFB1, DKK1, DNAJB9, DNTTIP2, DUSP5, DUSP6, DYRK1A, ELL2, EPS8, EREG, F2RL1, FADD, FAM222B, FAS, FBXO11, FHL2, FJX1,
FKBP11, FOSL1, GCLM, GDF15, GPM6B, GPX2, GPX7, HERPUD1, HMOX1, HOMER1, HSPA13, HSPA14, HSPA5, HSPA8, ID1, IL6ST, ING3, INPP1, INTS6, JAG1, JMJD6, KCTD5, KEAP1, KIF2A, KLF10,
KMT5B, KPNA4, KRT6A, KYNU, LCMT2, LIPT1, LPAR1, LRIF1, LTF, MAFG, MAK16, MAP1B, MAPK6, MARCKS, MCL1, MED17, MET, MGLL, MPZL2, MSL2, MSX1, MTHFD2, MYC, NAT1, NAV3,
NKX3-1, NOLC1, NOP16, NPY1R, NQO1, NRBF2, NRIP1, NUP153, NUP50, NUP58, NXT1, PDGFA, PELO, PFDN4, PIP, PIR, PLAGL2, PNO1, POGK, POPDC3, PPM1D, PPP2R2A, PPRC1, PROM1, PRPF4,
PSAT1, PSMD11, PSMD12, PTHLH, PTP4A1, PTPN12, PTRH2, PTX3, RAB5IF, RAD23B, RAE1, RAP2B, RBM15, RCHY1, RELB, RIPK2, RLF, RNF6, RPP38, RSL24D1, S100P, SACS, SAT1, SCAF8, SCGB2A2,
SEL1L3, SFN, SFPQ, SIAH2, SLC1A4, SLC1A5, SLC30A1, SLC38A1, SLC7A1, SLC7A11, SMAGP, SMNDC1, SMOX, SMURF2, SNX11, SORBS2, SOWAHC, SPRR3, SPRY2, SRPRB, STC2, STK17A, STX1A, TACSTD2, TAF9,
TBL2, TCIM, TENT5C, TFB2M, TFF1, TFPI2, TGFA, THUMPD1, TMEM11, TMEM267, TNFRSF12A, TNPO1, TOB2, TOMM70, TRAF4, TRIB3, TRIM27, TSC22D2, TSPYL1, TXLNA, TXNDC9, TXNIP, TXNRD1, UGCG, UGDH,
UTP3, WAPL, WDR82, WNT5A, XBP1, YRDC, YTHDF2, YWHAB, ZBTB18, ZBTB35, ZBTB38, ZCCHC10, ZCCHC8, ZFP64, ZNF140, ZNF148, ZNF410, ZNF430, ZNF443, ZNF84

Down-regulated or lower (243):
ACAA2 ACAT2 ACKR3 ACOT7 ADARB1 ADD3 ADH1B AEBP1 AGPAT1 AGRN AHNAK2 AKR1A1 AKR7A2 AKR7A3 ALCAM ALDH4A1 ALDH6A1 ALDOB ALDOC AMDHD2 ANOS1 ANXA4 ARL4C ARNT2 ATF3
ATP6V0E2 BBOX1 BCAT2 BHLHE40 BSCL2 C1QTNF3 CALR CCL4 CCL5 CD69 CD9 CDC25B CDC45 CDK18 CDK19 CELSR1 CES2 CETN2 CKB CLIC5 CNN3 COL10A1 COL11A1 COL9A2 COLEC12
COMP CPE CRABP2 CSRP1 CSRP2 CTSA CTSV CUTA CXCL10 CYP4B1 CYP51A1 DBI DCXR DEPP1 DGLUCY DHCR24 DHCR7 DHRS1 DKK3 DNAJA3 DPP4 DPYSL3 EBP ENO2 EPHX2
EPS8L2 EPYC ERBB4 ERG28 EXPH5 FABP4 FADS1 FADS2 FASN FBLN1 FDFT1 FDPS FGFR3 FOCAD FOLR1 FOS FOSB FOXN3 FXYD2 FZD2 GADD45B GALNT11 GAS1 GATM GBP1
GCAT GGT1 GGTLC1 GLO1 GM2A GPD1L GPNMB GRN GSDMB HCFC1R1 HEXA HMG20B HMGCR HMGCS1 HPGD HSD11B1 IDH2 IDI1 IFI30 IFI6 IGSF3 INSIG1 IRS2 KCNAB2 KCNK3
KIF20A KRT8 L1CAM LAMA5 LAMB2 LGALS3BP LGMN LGR5 LPCAT1 LPIN1 LPL LSS LY6E MAF MANBA MDH1 MEIS1 MEIS2 METRN MKNK1 MN1 MSMO1 MST1 MTUS1 MXRA7
NCF2 NDRG1 NPC2 NR2F1 NR4A1 NT5DC2 NTAN1 NUCB1 NUPR1 NUSAP1 OPTN P4HA1 PCK1 PCP4 PDZD2 PEG10 PEPD PER3 PFKM PGAM1 PIEZO1 PKM PLA2G15 PLA2G4A PNMA2
POLD2 PON3 PPOX PRAME PRODH PRUNE2 PSIP1 PTGER4 PXDN QPRT RAB29 REG1A REG1B REG3A RGL2 RGS1 RIPK4 RNF130 S100A10 S100A8 SC5D SCD SCG2 SCPEP1 SERPINI1
SH3BGRL SIDT2 SIK1 SLC25A1 SLC2A5 SLC35E2B SMAD6 SMYD3 SNX10 SQLE SRD5A1 SREBF2 SST STMN1 STON1 SUPV3L1 TARDBP TCEAL2 TECR TIMP3 TM7SF2 TMEM106C TMEM135 TMEM14A TMEM158
TMEM45A TMEM97 TNNT1 TNS3 TOP2A TPM2 TPP1 TPPP3 TPSAB1 TPSB2 TSC22D3 TSPAN12 TSPAN4 TSPAN8 TUBA1A ZDHHC11 ZNF395 ZWINT

Gene list: Kinetin-Riboside
